Organism: Homo sapiens
Source: Enrichr library RummaGEO DrugPerturbations 2025
Set type: genes differentially expressed after treatment with a drug or compound
Resource: https://rummageo.com/

Up-regulated or higher (1202):
ABCC3, ACACB, ACCS, ACHE, ACSF2, ACSF3, ACSL5, ACSM3, ACTMAP, ACTR1A, ACTRT3, ADAM11, ADAMTS12, ADAMTS13, ADAMTS15, ADAMTS7, ADAMTS8, ADAMTSL2, ADAMTSL5, ADCK1, ADGRB2, ADGRL3, ADORA2A, ADRB2, AFF3,
AGPAT1, AHDC1, AHRR, AIF1L, AK5, AKR1B10, AKR1C3, AKT1S1, ALDH3A1, ALDH3B1, ALDH4A1, ALOX5AP, ALPK2, ALPP, AMDHD1, AMOT, ANK1, ANKRD1, ANKRD30B, ANO1, ANO2, ANOS1, ANPEP, ANXA11, ANXA3,
ANXA8L1, AOPEP, AP1G2, APBB1, APLF, APLP1, APOBEC3B, APOBEC3C, APOBEC3F, APOL2, APOL3, AQP5, ARHGAP10, ARHGAP33, ARHGDIA, ARHGDIB, ARHGEF26, ARHGEF35, ARNT2, ARSD, ASAP3, ASB5, ASPHD2, ASRGL1, ATF3,
ATF5, ATG16L2, ATL3, ATN1, ATOH8, ATP13A2, ATP6V0A4, ATP6V0D1, ATP6V1D, ATP6V1G3, ATP8A2, ATRNL1, AXL, AZU1, B4GALNT1, BACE2, BAMBI, BATF3, BCAM, BCAR1, BCL11B, BCL2L1, BCO1, BFSP1, BICC1,
BICRA, BLCAP, BMP1, BMP4, BMP5, BMPER, BMX, BOK, BRD3OS, BRF1, BRINP1, BRME1, BRSK2, BTG3, C11orf52, C11orf68, C11orf71, C19orf73, C1orf115, C1orf226, C1orf53, C1QL1, C1QTNF6, C1QTNF7, C1R,
C1S, C2CD2L, C2CD4C, C3, C4BPB, C5, C6orf132, C6orf47, C8orf88, C9orf40, CABCOCO1, CABLES1, CABP5, CABYR, CACNA2D3, CACNG4, CACNG6, CADM1, CADM4, CALB2, CALHM6, CALM3, CAMK2B, CAMK2N1, CAMSAP3,
CARD11, CARMIL2, CARMIL3, CASKIN2, CASTOR2, CAV3, CAVIN2, CBR3, CBX6, CC2D1A, CCDC102A, CCDC149, CCDC190, CCDC80, CCDC9B, CCN2, CCND1, CCNK, CCR5, CD24, CD300LG, CD302, CD74, CD83, CD99,
CDC25B, CDC42EP1, CDCA3, CDH24, CDK16, CDKN2C, CDKN3, CDR2L, CDX2, CDYL2, CEACAM18, CEBPA, CEBPD, CEP295NL, CERCAM, CFB, CFH, CFHR1, CFTR, CHAF1B, CHDH, CHEK2, CHL1, CHMP1A, CHPF,
CHST1, CHST13, CHST3, CHST4, CILP2, CIMIP2C, CISH, CIZ1, CLCN2, CLDN1, CLDN11, CLDN15, CLDN16, CLDN2, CLIC3, CLIC6, CLMB, CLSTN2, CLU, CMTM8, CNGA1, CNN2, CNOT3, CNTN5, COBL,
COCH, COL11A2, COL18A1, COL24A1, COL26A1, COL6A5, COL9A2, COPS3, CORO6, COTL1, CPA1, CPA4, CPLX1, CPM, CPNE2, CPTP, CPVL, CPXM2, CPZ, CRACDL, CRAT, CRB2, CREB3L1, CRIP3, CRISP3,
CRISPLD2, CRLF2, CROCC, CRTC1, CRYBA2, CSF2, CSPG5, CST7, CTDSPL, CTIF, CTNNAL1, CTSA, CTSF, CTSH, CTSV, CUEDC1, CX3CL1, CXADR, CYB5A, CYB5D2, CYB5R3, CYFIP2, CYP2F1, CYP2S1, CYS1,
CYSLTR2, DAAM1, DACT1, DACT2, DAPK1, DAW1, DBNDD1, DCAF11, DCAKD, DCDC2, DCLK2, DCN, DDI1, DERA, DGCR2, DGLUCY, DHODH, DIO2, DISP2, DKK1, DKK3, DLGAP4, DLK2, DMAC2L, DMKN,
DMPK, DMWD, DNAH12, DNAH2, DNAJB12, DNAJC30, DOK7, DOLK, DORIP1, DPF3, DPP10, DPP3, DPYSL2, DTX4, DUSP12, DUSP2, DXO, DYNLL2, DYSF, E2F1, E2F2, EAPP, EBF3, EBF4, ECE1,
ECM1, EDN1, EDN2, EEPD1, EFCAB6, EFEMP1, EFNA2, EFNB3, EGR1, EHD2, EID2, ELAPOR1, EMC10, EMD, EMID1, EMX1, EN1, EN2, ENG, ENOX1, ENPP2, EPCAM, EPHA10, EPHB2, EPHX4,
EPN1, ERBB2, ERC2, ERCC2, ERFE, ERICH5, ERVMER34-1, ETV6, EVI2A, EVI5L, EVL, EXD3, EXOSC6, EXPH5, FADS2, FAM120C, FAM149A, FAM171A2, FAM222A, FAM241B, FAM43A, FAM43B, FAM47E-STBD1, FAM86B1, FARP1,
FAT3, FAXC, FBF1, FBLIM1, FBLN1, FBLN5, FBRS, FBRSL1, FBXL16, FBXO17, FBXO2, FBXO27, FBXO32, FBXO43, FCGRT, FCMR, FCN3, FDCSP, FGD4, FGF1, FGF18, FGFBP2, FGFBP3, FHIP1A, FHL5,
FHOD1, FIBCD1, FKBP10, FKRP, FLII, FLT3, FLT3LG, FOS, FOSB, FOSL1, FOXA3, FOXL2, FOXN4, FOXO6, FOXP4, FOXQ1, FOXRED2, FOXS1, FRAS1, FRS3, FST, FSTL1, FXN, GAA, GABARAPL1,
GABBR1, GABBR2, GAD1, GALNS, GALNT14, GALNT17, GALNT6, GARIN1A, GAS2L1, GAS6, GAS7, GATA3, GATA5, GCNT1, GINM1, GIT1, GJB3, GJD3, GLB1L, GLUL, GNAI2, GNAO1, GNAZ, GPC1, GPER1,
GPR19, GPR68, GPR88, GPRC5A, GPRC5B, GPSM1, GPT, GRIA1, GRID1, GRIK4, GRIK5, GRM2, GRN, GSG1, GSN, GUCD1, GYG2, H2AX, H2BC21, H2BC5, H3-5, HABP4, HAUS5, HBE1, HBEGF,
HCN1, HCN2, HCN4, HDAC9, HEBP1, HECW2, HERC5, HERC6, HHAT, HID1, HLA-B, HLA-C, HLA-DMA, HLA-DMB, HLA-DPA1, HLA-DRA, HLA-DRB3, HLA-DRB5, HLA-F, HMGN5, HNRNPA1L3, HNRNPUL2, HOXB2, HOXB4, HOXB6,
HOXB8, HOXB9, HPD, HPS1, HPSE, HR, HS3ST5, HS6ST1, HSD11B2, HSD17B3, HSF2BP, HSPB8, HTR1D, ICA1L, IDH2, IDUA, IFI44, IFI44L, IFIT1, IFIT2, IGDCC3, IGFBP7, IGFBPL1, IHH, IL17D,
IL27RA, IL34, ILDR2, INKA2, INPP5E, INPP5J, INSM1, INSR, INSYN1, INTS6L, IRAK1, IRS4, IRX5, ITGB4, ITLN1, ITM2C, ITPK1, ITPKB, JAKMIP3, JDP2, JPH1, KAZALD1, KCNB1, KCNIP3, KCNJ12,
KCNQ1, KDELR1, KHDRBS3, KIAA0319, KIAA0930, KIF20B, KIFC2, KIRREL2, KIRREL3, KISS1, KLF12, KLF16, KLF2, KLHL10, KLHL22, KLRK1, KRT14, KRT16, KRT19, KRT38, KRTAP2-3, LACTBL1, LANCL2, LDB2, LGALS3,
LGALS3BP, LGALS4, LGI4, LHFPL6, LHPP, LHX5, LIAT1, LIMS2, LIPH, LITAF, LLGL2, LMCD1, LMF2, LMNB2, LMX1B, LONP1, LORICRIN, LOXL1, LOXL3, LOXL4, LRFN1, LRFN3, LRRC2, LRRC3, LSR,
LTBP3, LTBP4, LTBR, LUZP2, LYNX1, LYPD1, LYPD4, M1AP, MACC1, MACROH2A2, MAGED1, MAGED4, MAGED4B, MAGEF1, MALL, MAN2B1, MAN2B2, MAOA, MAOB, MAP1LC3B, MAP1LC3C, MAP3K14, MAP3K19, MAP3K7CL, MAP6,
MAP7D1, MAP7D2, MAPKAP1, MARCHF3, MARCHF4, MARK4, MARVELD1, MATN2, MCM5, MCOLN3, MDFI, MED15, MED22, MED29, MEGF10, MEGF6, MEGF8, MEIS3, MELTF, MEOX1, METAP2, MGARP, MGAT5B, MGP, MICALL1,
MICB, MIMS2, MKX, MLC1, MLF2, MLLT1, MMP1, MMP11, MMP15, MMP16, MMP2, MMP24, MMP24OS, MMP28, MN1, MOGS, MOK, MOV10L1, MPG, MPLKIP, MPP2, MPV17L2, MRC2, MRGPRD, MRTFA,
MSI1, MSLN, MT1M, MTARC1, MTCL3, MTMR9, MUC1, MVB12B, MX1, MXRA5, MXRA8, MYBL2, MYCN, MYEF2, MYH3, MYL9, MYLK2, MYORG, MYPOP, MYRFL, N4BP2L1, NACAD, NANOS1, NCAM1, NDRG4,
NDST3, NEBL, NECTIN2, NEDD9, NEK8, NELL1, NEURL1B, NEXN, NF2, NFATC1, NFIX, NGF, NIP7, NKD2, NKX3-2, NLGN2, NLRX1, NMU, NOG, NOTUM, NOVA1, NOX3, NPC2, NPIPA2, NPPB,
NPPC, NPTX1, NPTXR, NQO1, NRARP, NRGN, NSMF, NSUN7, NTF3, NTN1, NUAK2, NUCB2, NUDT11, NUDT19, NUMBL, NUP210L, NUTM2D, NXN, NYAP2, NYNRIN, OAS2, OBSL1, OCLN, ODAM, OLFM1,
OLFML2A, OLFML2B, OLR1, OPTN, OR2T8, OR4X1, OR51B4, OR51B5, OR52A1, OR5P3, ORAI3, OSBPL7, OSGIN1, OTX1, P3H2, PABPN1, PACS1, PACS2, PADI1, PADI2, PALM, PALMD, PANO1, PANX2, PARD3B,
PARM1, PARP10, PARVG, PAX2, PBX3, PCBD1, PCBP4, PCDHA4, PCDHB14, PCDHB15, PCDHB2, PCDHB9, PCNX3, PCSK2, PCYOX1L, PDCD1LG2, PDE1A, PDE9A, PDGFD, PDK2, PDLIM1, PDZD4, PGAP1, PHF19, PIEZO1,
PIGZ, PIK3R2, PINK1, PIP5K1C, PIR, PIWIL3, PKN3, PLA2G1B, PLAU, PLCD1, PLD2, PLD3, PLEC, PLEKHA6, PLEKHF1, PLEKHG1, PLEKHG4B, PLEKHN1, PLEKHS1, PLK2, PLPP4, PLSCR3, PNMA6A, PNPO, PODN,
POLR2J3, POMZP3, PPIC, PPIL2, PPP1R12C, PPP1R13B, PPP1R13L, PPP1R14C, PPP1R37, PPP2R3C, PPP3CA, PRAF2, PRAG1, PRAME, PRDM16, PRICKLE1, PRND, PRNP, PROB1, PROM1, PROSER3, PRR15, PRR16, PRR19, PRR36,
PRRT2, PRSS23, PRXL2C, PSG5, PSG6, PSG8, PSME3IP1, PTGER4, PTGIS, PTGR1, PTGS1, PTPRB, PTPRJ, PTPRR, PTPRZ1, PXDC1, PYROXD2, QRICH2, RAB17, RAB36, RAB3B, RAB6C, RAET1L, RASL11B, RBM47,
RCN1, REPS2, RFLNA, RFLNB, RFX2, RGS3, RGS4, RGS5, RGS9BP, RHOJ, RIBC2, RIMKLB, RIN3, RIPK4, RIPOR1, RIPOR3, RLN1, RLN2, RNF144B, RNF152, RNF157, RNF167, RNF224, RNF31, RNF43,
RNPEPL1, RPS6KA2, RPS6KA4, RTKN2, RTL8A, RTL8C, RTP4, RXRA, SAMD12, SAMD4A, SAPCD2, SAR1A, SBSPON, SCAF1, SCAMP4, SCARA3, SCARA5, SCARF2, SCG2, SCN5A, SCNN1A, SCNN1D, SCRIB, SDC2, SDF4,
SDK1, SDR42E1, SELENON, SEMA3E, SEMA4D, SEMA5A, SEMA6B, SEMA6C, SEPTIN4, SESTD1, SEZ6L2, SF1, SF3A2, SFRP4, SFRP5, SFTPA2, SH3BGRL2, SH3RF2, SH3TC2, SHANK2, SHH, SHISA2, SHISA5, SIAE, SIRAL2,
SIRPA, SIX3, SKA2, SLC12A4, SLC12A7, SLC16A10, SLC16A9, SLC1A4, SLC22A15, SLC22A17, SLC24A3, SLC25A16, SLC25A23, SLC25A35, SLC25A4, SLC25A42, SLC25A45, SLC29A2, SLC2A11, SLC2A6, SLC38A10, SLC38A4, SLC38A7, SLC43A2, SLC44A2,
SLC4A11, SLC4A5, SLC4A8, SLC6A20, SLCO3A1, SLFN13, SLFN14, SLFN5, SMARCA2, SMIM29, SMIM44, SMOX, SMPD1, SMPD3, SMPDL3B, SMTN, SNAI2, SNAP29, SNX7, SOBP, SORBS3, SORT1, SOX12, SP6, SPA17,
SPACA9, SPAG16, SPANXA2, SPANXB1, SPANXD, SPANXN3, SPARC, SPATA20, SPATA22, SPATA4, SPEG, SPIN2B, SPNS1, SPNS3, SRGAP2, SSBP3, SSTR1, ST6GALNAC6, STK32B, STK38, STYK1, STYX, SUGCT, SULF1, SUMF1,
SVEP1, SYCE2, SYCP2, SYNPO, SYNPO2, SYT17, SYT8, SYTL4, SYVN1, TAF1C, TAGLN, TAPBP, TAPBPL, TAS2R1, TAX1BP3, TBX1, TCAF1, TCEAL6, TCF19, TCTA, TEF, TENM2, TESK1, TFAP2A, TFCP2L1,
TGFBI, THSD1, TIMP2, TIMP3, TINF2, TIPE1, TLCD1, TLE2, TLE4, TM4SF18, TM4SF4, TMEM132D, TMEM139, TMEM151A, TMEM175, TMEM178A, TMEM178B, TMEM179B, TMEM184B, TMEM198, TMEM201, TMEM229B, TMEM25, TMEM259, TMEM31,
TMEM44, TMEM59L, TMEM8B, TMPRSS2, TMSB15B, TNFRSF1B, TNFSF10, TNK1, TNN, TNS2, TNS4, TP53, TP53I11, TP53I3, TPPP, TRIM16, TRIM36, TRIM8, TROAP, TRPM4, TRPV4, TSGA10, TSPAN2, TSPAN5, TSPAN7,
TSPAN8, TSPAN9, TSPOAP1, TTC7A, TTLL1, TUBA4A, TUBA4B, TUBB2B, TUBB4A, TUFT1, UBA7, UBE2D4, UBL4A, UBTD1, UNC13D, USB1, USP2, UST, UTS2, UTS2R, VAC14, VIPR1, VIT, VPS9D1, VSIR,
VSTM2L, VTN, VWA2, VXN, WBP1L, WDR5, WDR62, WDR81, WFS1, WIPF3, WNT10A, WNT5A, WNT5B, WSCD1, WSCD2, WTIP, XKR5, XKR8, XRCC3, YPEL1, YPEL5, ZAN, ZAR1, ZBED11, ZC3H3,
ZDHHC11B, ZDHHC23, ZDHHC8, ZER1, ZFHX2, ZFP36, ZFPM1, ZMIZ2, ZNF219, ZNF257, ZNF276, ZNF350, ZNF362, ZNF420, ZNF429, ZNF433, ZNF44, ZNF442, ZNF480, ZNF506, ZNF528, ZNF554, ZNF563, ZNF568, ZNF583,
ZNF585A, ZNF593OS, ZNF595, ZNF606, ZNF610, ZNF641, ZNF677, ZNF679, ZNF682, ZNF69, ZNF703, ZNF716, ZNF732, ZNF735, ZNF790, ZNF793, ZNF829, ZNF836, ZNF85, ZNF853, ZNF865, ZNF879, ZNF880, ZNF90, ZNF93,
ZNRF1, ZSWIM9

Down-regulated or lower (1169):
PIWIL1, RBM19, IGFBP3, SMOC1, ZNF891, SNTB1, TRDMT1, METTL9, APH1B, LDB2, JAG2, PPP1R1A, DCDC1, ITPRIPL1, MCEMP1, CACNA1H, EPHX2, HPGD, ZNF3, FAM78B, CFAP69, CDA, OR8G3, CORO2B, CD33,
RAB3C, OLFML3, PTGS2, NFILZ, PANX1, BDKRB2, UBC, ZNF239, RTN4, GRPR, CXCL1, PDE1B, FAM81A, MCHR1, PCCA, DPP4, IL1B, CIAO2A, PLEKHH2, IGFN1, KCNAB1, LRP1B, SERBP1, VWA3B, TDRD15,
SSC5D, KIF5A, PDE10A, CSRP1, ERCC5, HDAC1, EPB41L4B, USH1C, PIAS2, PPHLN1, PPT1, RIMS3, NALF1, GJA1, CD69, LZTS1, NPAS3, DUS4L-BCAP29, COXFA4L2, RHOB, C17orf75, PLCL2, ASIC2, BHLHA15, AKR7A3,
VMP1, AGR2, LDHAL6B, COL8A1, RAB3D, FMNL1, TREM1, MYO7A, ZNF385D, FAM216B, SMPDL3A, CH25H, ZFP3, CYRIA, PCSK1, MAPK8, COLEC10, FGF7, MUC15, FERMT3, ATP10A, KRR1, IRX6, WLS, MYCL,
KANK4, GRPEL2, F11R, PPFIA4, PPP2R2B, PECAM1, WDR72, CYP27B1, SPTLC3, PGPEP1L, PTK2B, ST6GALNAC3, ARHGAP36, PRXL2A, ZC3H12B, FOXF1, NXPH4, CRYBG1, FOXP1, TNFSF14, DLC1, GRAMD1B, RPL36A-HNRNPH2, CDC42EP4, GCNT2,
ZNF395, ISM1, CYB561D1, FAM13A, BDKRB1, TSPAN18, LSP1, INAVA, RTN1, DDX10, VDAC2, ALDOC, BGN, AWAT2, RAPGEFL1, PAMR1, RASGEF1A, UQCRC2, VWA5A, TPM3, PGM1, CNIH3, TAF11L11, TENM1, RIPK2,
CD22, MCL1, MILR1, KCNN3, PYCARD, UBE2E2, ADAM8, PRPF38B, MUC5B, SND1, NR1H4, PPFIBP2, PLXNA4, ESPN, SOX5, SRSF11, KRT4, KCTD14, ROBO2, PEX5L, BPIFB4, MROH5, IGFBP1, TMTC4, BATF2,
PCK1, SLCO4A1, SYN1, ACTR3C, TSPAN19, SLC7A8, CNGA3, MCTP1, C12orf56, DRAM2, MAGEC2, DMBX1, RAP1B, PXDNL, ADGRL2, STEAP1, CAPRIN2, WNT2B, PPP2R2C, SDR16C5, KANSL2, GLDN, TRIB3, FLRT3, TM4SF19,
SULT1C4, CES4A, FAM9B, SLAMF9, PDGFA, FIRRM, EYA4, PLD5, AZIN2, GNRHR, PLA2G4A, HTRA1, NRAS, ADD2, ETFRF1, BCAS1, SLC38A3, PPP2R5B, GCN1, ENTPD2, TMPRSS3, P3H3, SPON2, MMRN1, ATP2B3,
NUP133, DGKB, MLF1, VAV3, NUDT4, HTR2C, CD200R1, NUB1, TUBAL3, UBASH3A, SH2B3, DYRK3, CDH19, TNFSF11, FCGBP, FNDC7, SERPINB4, ADGRG1, DUSP9, PDGFRA, BMP10, GSTM2, BCO2, ANTXR2, A2M,
STYXL2, SGCD, OR2A1, SLC44A5, FCHO1, PAH, CLCN1, MRPL42, SWT1, SEMA7A, AGPAT4, DDX55, LSMEM1, CCL26, ZG16B, DLX3, BCAT1, ADGRE1, GPR157, DTD1, PRICKLE2, TGDS, KLHL14, FAM177B, GPR65,
TMSB15C, DCP2, MAGEA1, FAR2, BAIAP2L1, ADGRV1, GLRA3, ZNF502, LANCL3, SLC26A11, MTF2, COL5A3, LACTB, ANKDD1A, MBNL3, NT5E, GCNA, HNMT, POPDC1, CXCL6, MUCL1, HTR2B, DDIT4, SIRPB1, ATP5F1B,
MAGEA3, GTPBP10, LRRTM4, TMEM98, CFAP96, SPINT2, RRAGA, NXPE2, BMS1, DTWD1, SIRPD, SLC25A13, PNKD, CBR4, NDRG1, EGLN1, GABRA4, ARAP3, TNFSF15, ETFA, ZNF813, TSPAN12, IGLL5, ARGLU1, LRG1,
F2RL1, TRIM29, NVL, INPP5D, MAGEA2, MORF4L1, STX1A, SIGLEC9, PON1, THEMIS2, PCTP, C3AR1, FAM240A, CCT2, TMEM243, SCYL3, CUL4A, POU3F2, DAPL1, PELI2, ZNF804A, NIPAL4, SELENBP1, DTX1, USP3,
METTL15, GRAP2, GAP43, DTL, CAMK2A, ALDH1A2, CDH6, PDGFRB, SPTSSA, AKAP6, BET1, TMEM169, METAP2, TMCC3, INSIG2, RGS16, COG2, TRIT1, TMBIM6, CREG1, IGSF22, RASSF6, RINL, DACH1, CYB5R2,
POLR2M, NOX5, RTL1, TEX101, GAREM1, CFAP91, MTRF1L, BTNL9, IPO5, LIF, ARID3A, GDF11, RAB38, TMEM92, DEPP1, TRPA1, PLCXD3, MZT1, ARL4A, IL13RA2, DHRS13, RNF144A, POC1B, ACOX2, IVNS1ABP,
LUM, GABRA2, IQSEC2, S100A9, SHISA3, MPZ, JUP, F2RL2, PRSS2, TDRD9, AQP3, LXN, SCNN1B, ADGRG3, SLC35D3, MYLK4, THAP2, MYH16, LRRTM3, ITGB3, DYRK2, STBD1, AIM2, OSBPL5, SLC39A8,
SCN4A, CA12, OGN, CYP3A5, ZNF320, CPE, RBM48, TGFBR3, GABRA3, INHBA, SHMT2, HOXC11, DMD, EPS8L3, ZNF516, TDG, TFAP2E, ARPP21, CDH18, GNAI3, SACK1B, RARRES1, YARS2, SPEF2, C2orf72,
NELFCD, TMTC1, ALDH2, TRABD2B, SPOCK3, FABP6, BPNT1, FGD5, TRIM71, PCID2, TDO2, CDCP1, SELENOP, RGS17, TBX3, KCTD11, RGS2, OR2T6, ASB14, NMUR1, GPR146, ZNF337, PSD4, SLC16A1, ZRANB2,
PTGER2, NCKAP5, SMOX, RGS1, RASSF4, SNX33, PADI4, SYT12, VPS37D, MAGEA11, KANSL1, RNF112, PAEP, NRN1, NEFL, LSM11, OASL, DNAH14, KCNQ3, NFIA, AQP9, TSPAN13, CD160, MGAM, STC1,
ZMYND8, PTK6, S100PBP, N4BP3, DCAF4L1, RORC, MMRN2, MYB, RAB31, RRP15, LMO2, CDH13, DDX53, CTSL, MYBPH, ZSCAN9, CCN5, C6orf141, LEO1, TSNAX, CSE1L, SLC2A1, CLDN12, PRRX1, ZNF660,
ZNF185, EGLN3, KYNU, ZNF549, KNOP1, GNAL, IGF2BP1, RAB9B, FZD1, GAGE12J, MRPS35, DNAJC1, LUC7L2, GPR173, PAQR5, POU2F1, NOD2, ADGRF4, ARHGAP6, DUSP6, UBXN10, CSPG4, RTN4R, MAGEA6, KCNA2,
IL18R1, FLRT2, CD163L1, CNTNAP3B, FAM237B, ALG9, ARHGEF37, PMEPA1, POPDC3, LGALS8, GPR132, ANKRD65, CXXC4, CABP4, SH3PXD2A, GPR37, SERPING1, F13A1, DNALI1, SLC22A13, FBXO22, FANCI, PRELID3B, SNX10, PRDM8,
FOXO1, C10orf90, MEAF6, MMP10, GRB10, PTPRD, HMGA2, SNCA, PGK1, ING1, C4BPA, LYSMD2, CXCR4, TCIM, ITGA7, PAG1, AIRE, PTP4A3, SGCE, IP6K3, CFAP45, BMP2, CD96, FGL1, DUSP5,
EPHA3, CSAG1, PDPK1, PEG10, SRPX, ESAM, HAPLN1, FCRLB, SLC1A3, CCR7, NUP42, CNTF, SLC38A2, STRIP2, ACP3, TRAF5, PKM, HILPDA, TMEM38B, INHBE, FHDC1, TNFSF13B, LCP2, NUP62CL, SLC37A2,
RASL12, AK2, NAALAD2, LGALSL, TMEM255B, DHRS2, DDIT4L, IDH3A, SDHC, MTHFD2L, BTG1, PRKG2, EID1, HEY1, PRSS56, ALPK3, ZBTB46, MAGEA12, TFF3, TRIM9, BTBD16, CXCL3, CNTNAP4, LRRC8C, CST1,
SCAMP5, CTSS, CDH4, CCNDBP1, ZP4, TCFL5, HAO1, MFAP4, GPCPD1, MINDY4, SPINK5, TIPE3, GHR, DLGAP2, LY75-CD302, CFAP44, MCAM, DCSTAMP, SERPINE1, CCDC136, PTPRU, ATG4C, GLCCI1, RPS6KA6, PROCR,
ZC3H12A, PDE2A, COL14A1, SERPINC1, PTP4A1, CYP51A1, SDCCAG8, TFF2, GDF15, TEX30, CTSK, PLCB1, BEND4, STK17B, FAM131B, POU5F1B, PAX5, TM4SF20, TRIM52, TCAF2, CYTIP, PTPN20, RGS11, ADTRP, TRIP4,
NFKBIZ, MUC13, SPAG4, HNF1A, ISL2, CXCL8, PITPNC1, RBM39, PXYLP1, BARX1, NCALD, NGLY1, IFRD1, RTCA, RLIG1, TTC22, GID8, SYTL3, RETREG1, IQGAP2, TIE1, PPP1R9A, DNAH7, SDCBP2, FGA,
MMP1, AMZ1, SOX4, RDH8, SORCS1, TMEM154, S100A7, SLC37A3, FGFR1OP2, GJB2, CCDC181, KCNH2, P2RY1, SYNPR, SDC4, ZSWIM5, SLC15A4, BMP8B, ZNF862, ANO7, FGB, NTS, LSAMP, EFCAB13, PNCK,
SEC14L4, SBSN, NR5A2, ARHGAP44, SERPINA5, ZNF697, CDIN1, IL26, SNX5, SLC14A1, CALCRL, LRRC34, TCF21, ACP5, SHC4, PRKAG1, SERPINA3, EPX, HAS2, PTPRM, NTNG2, IRAK3, NEU4, L3MBTL4, KDM7A,
PTPRH, TCF7L1, KRT3, SIKE1, ADSS1, GNA15, NPRL2, UGT1A7, GPRIN3, IL4R, SOHLH1, PYDC5, MYEOV, ATG9B, LONRF3, DLGAP1, PLPPR2, CSMD3, PPAN-P2RY11, IL20RA, MFAP1, ERBB4, FSCN2, ESRP2, ADGRE2,
IL33R, SEMA4B, NDUFS2, C1orf52, P2RX1, SMYD2, MYOZ3, NPTX2, SLC2A3, RDH10, ANXA10, AADAC, DYNC1I1, PHEX, B3GNT5, HS6ST3, CHI3L2, KDM5B, IGFBP5, ADRA1D, TSHZ2, TFR2, RIMKLA, ANKRD60, BASP1,
TUBE1, CD4, IL33, CLMP, ABCB11, HRH4, FSCN1, STAC, SERPINB3, ADAM22, LYPD3, KRT75, GABRB1, YAF2, LPXN, NTSR1, AFG2B, STK32A, GAB3, SLC6A12, SLC43A3, RHOH, SYT7, FZD8, DUSP10,
TNFAIP8, DCUN1D3, TMEM100, SELENOF, ATP8B4, UGT8, LTBP3, LINS1, PLA2G4D, CNOT8, EPHA7, RASSF9, LRTM2, MOCS1, PTCD2, ANKRD33, F5, PFKFB4, NES, GALNT18, BCL11B, SLC46A2, PCSK9, FRZB, FGF11,
POC1B-GALNT4, SH3BP2, LRRIQ1, CSF1R, PHC2, PPARG, LBR, ANAPC5, PFKP, FLT1, EFL1, PRR5L, ELMOD1, PTPRN, TMTC2, CHST11, NMNAT2, ITGAX, GNB3, APOB, RTN4RL2, PLIN5, TNS1, PNPLA1, BZW2,
ANGPTL4, GFPT2, SFXN1, CDH12, RABGGTB, CPPED1, ABCG1, TMC7, SLC16A6, NIM1K, SLC25A37, MEF2C, ARSI, TM4SF5, ARHGEF4, COL4A1, MAG, CNOT2, ZKSCAN5, TBL2, MMD, NBAS, FAM133B, CAMLG, FHAD1,
CXXC1, CTSC, GAL3ST3, SLC26A9, MTURN, TENT5A, HSPA14, SACK1A, GUCY1A2, TNFAIP6, LTBP1, JAG1, SGIP1, RPH3AL, GLIS1, ZSCAN20, TOMM20, TSPYL5, BNIP3L, FAM110B, LUC7L3, STARD4, WIPF1, SLC45A3, WHRN,
CP, RNF183, JAM3, SUSD5, EVC2, ERN2, MAP7, RASAL1, NCOR2, PPP3CA, PAIP2, GPC6, SLC19A3, HKDC1, NAT16, GREB1, ARRB1, CHPT1, FABP4, CHD6, WDFY2, KRT81, DCTN4, HEPHL1, ENTPD3,
ZNF789, ANKLE2, TMEM45A, DRAM1, CSAG2, IFI16, COL1A2, PKIB, SLC20A1, CCDC102B, RELN, CCKAR, CNTN6, EXOC3L2, HSD11B1, RASGRF2, FBXL2, SERPINE3, NKAIN4, PLIN2, QPRT, ACTR6, DRD2, GSDME, PPP1CC,
KIF21B, FGF13, C14orf132, CASP14, BIVM, FOXA2, LTAP1, ACVR2B, SLC22A23, BCAR3, CD177, PLCXD1, SV2A, LFNG, A3GALT2, IQCJ, LIN28B, CEBPZOS, GCH1, GTPBP4, GRHL3, ENTHD1, C1QTNF1, OTULINL, IL6R,
MOGAT3, FAM174B, TMEM91, GLB1L3, TRIL, VSIG1, ASB2, GAGE12G, PRKCSH, ICAM1, DNAH10, RHOD, FBN2, KCNK17, HOOK2, UCHL5, GC, TUBGCP2, UPRT, MAPK13, ITGA5, RCOR2, TFF1, PRR33, KCNS3,
SMIM14, NAGS, UNC13A, PAPPA, NPY, BIRC7, SEPSECS, ABCC9, ARHGEF2, GDPD1, VASH1, ORM1, ARMCX2, MFSD2A, RAB8B, SESN1, FGF14, CSDC2, DCLRE1C, THSD7A, ETV1, CASQ1, ZNF785, STAC2, FGR,
OPN3, MTSS1, C8orf34, ATP2A3, APLN, SLC30A8, TSBP1, ENPP3, S100P, ATP2B4, CREB3L3, NDUFA2, KRT78, NOVA2, TENM3, TMEM125, NAB2, VGF, ENPP1, CYP3A7-CYP3A51P, PRSS22, GALNT15, NFS1, PON3, ZNF662,
HELB, RIOK3, ADGRB1, CEACAM1, HECW1, ZCCHC10, CYTH4, LTA4H, LETMD1, SACK1F, HSP90AB1, SALL4, KRT79, B3GNT6, FGF5, PHF21A, UBE2N, RAI14, ARHGEF6, IL1A, LURAP1, SPESP1, NEFM, FGG, NR2C1,
ANKRD55, GLMN, TMEM233, VWA5B1, ENO2, SLC2A12, LYZ, IRAK4, GPR87, PCLAF, FAM167A, RASGEF1B, FRRS1, NANOS3, CORO2A, LRRTM1, DHRS9, IKBIP, CKMT1A, ZNF287, SCNN1G, CHRNA9, GAGE12F, CLDN7, PCED1B,
PPARGC1A, COL22A1, TOX3, NALCN, CXCL5, SOS1, PHLDA3, PHLDA1, DCUN1D2, KCNK1, PEX11A, IL18, TPBG, PHETA2, TFB2M, TNFRSF10D, CHI3L1, TBPL1, CTCFL

Set: GSE202434,GSE202438 7 V 14 TALAZOPARIB HUMAN
Study: GSE202434, GSE202438
